SAR7334
Homo sapiens, Enrichr library Proteomics Drug Atlas 2023

Set type: proteins whose abundance changes after treatment with a compound
Resource: https://www.nature.com/articles/s41587-022-01539-0

Up-regulated or higher (143):
ABLIM2 ERG28 ALDOC CYP51A1 ZDHHC23 STYK1 ACTN4 SEC11C TFDP2 LDLR PTK6 MT1F IDI1 APOB LSS IRF9 GNAZ MT2A DHCR24 FN1 ITM2C PTP4A1 B3GNT3 MVK MSMO1
KMT2C APOE CPA4 CYP24A1 RNF130 LRP10 NCOA4 REEP1 PLEKHG4 BBS4 MCL1 P2RX4 SYTL1 CD82 TMEM41B FTH1 ZNF696 FAR2 NR4A2 ADAMTS7 LOXL2 COBL OPTN NPDC1 SGSM1
ACSS2 TTLL5 PTP4A2 HMGCS1 FGFBP1 C2CD4C NUDT18 CBR1 TFCP2L1 HGFAC HOOK2 CDKN1B FDPS PAH MBNL2 TRAK2 LIMCH1 SH3D19 TMEM128 DHRS1 MCF2L SREBF2 GNPTAB PIGL BBS1
TOB1 SARDH PLEKHA7 HIVEP2 DHCR7 IGSF8 PFKFB1 FASN FDFT1 ZCCHC17 TIMP2 GNE FADS1 SQLE TM7SF2 ELOVL6 TMEM135 SLC38A2 ARL6IP1 HSPA1L PRELID3B ITM2B HSPG2 ACAT2 PTTG1IP
RGS12 ENPP5 DGKD ZNF337 GALT TRIM2 PRELID1 ABHD3 ATP6V0A1 NDFIP1 CHPF2 CA8 TSPAN3 HMGCR TBC1D14 PBXIP1 CCN3 CRIP1 ECHDC3 MT1E PRSS23 HS6ST1 PCSK9 LPIN1 TMEM129
MT1X PPL SAMD4A LINGO1 NDFIP2 FBXL20 TMEM59 PLA2G15 FAM117A SCD ZNF655 ZER1 ADGRF1 PRXL2A KDELR2 MISP3 PIP TBX3

Down-regulated or lower (139):
AADAT, AAGAB, ACAD10, ADAM15, ALKBH1, ALKBH5, ANTKMT, ARSK, ASAH1, B2M, BAD, BCDIN3D, BET1L, BIRC2, CCDC138, CDC123, CDC20, CDK10, CEBPB, CIAO2B, CKM, CLK1, CLN5, CNTRL, COA5,
COPRS, COX11, CREBZF, DCAF16, DKK1, DNAH5, DOCK11, EFCAB14, EFNB2, ENTPD4, EREG, ERVK3-1, EVL, F3, FBXO41, FKTN, FOSL2, GLI4, GLT8D1, GOLM1, GPT2, GTF3A, GUF1, GXYLT1, HLA-E,
HOXB9, HSCB, ITPRIP, JPT1, JUNB, KDF1, KLF4, KMT5A, LIPT1, LRRC8B, LRRK2, MALSU1, MARK4, MAZ, MED8, MIEF1, MTRF1L, NABP1, NECTIN3, NOCT, NPM3, NR1D2, NUCB1, NUFIP2, ODC1,
PACC1, PAFAH1B2, PAIP2, PDSS1, PIMREG, PLAAT3, PLAUR, PLIN2, PLK1, PLSCR1, POLR2I, PPT1, PTMA, PUSL1, RBFA, RCBTB1, RCE1, RIPK4, RNF115, RPL36AL, RSAD1, RSL24D1, SBNO2, SDHAF3, SESN2,
SIPA1L2, SIRAL1, SLC29A1, SLC35A4, SLC39A10, SLC3A2, SLC6A8, SLC7A1, SLC7A11, SLC7A2, SMOX, SMPD1, SNX29, SP100, SPAG5, SPATA33, STC2, STON2, STX10, STX17, TFR2, TGFB1, TGOLN2, TMEM70, TOP2A,
TPM4, TRMT10A, TTLL4, TUBE1, UBE2C, UCK1, USPL1, XRCC2, YBEY, ZNF274, ZNF428, ZNF584, ZNF624, ZNF700
